Set: BRD-K74710236_-666_A375_6.0_h_10.0_um
Species: Homo sapiens
Database: Harmonizome dataset LINCS L1000 CMAP Signatures of Differentially Expressed Genes for Small Molecules
Set type: small molecule perturbation
Association: gene-small molecule associations by differential expression of gene following small molecule perturbation
Measurement: gene expression by L1000 assay

Increased expression (135):
- 1060P11.3
- ACKR3 (atypical chemokine receptor 3)
- ADM (adrenomedullin)
- AK4 (adenylate kinase 4)
- ALDOC (aldolase, fructose-bisphosphate C)
- ARHGEF2 (Rho/Rac guanine nucleotide exchange factor 2)
- ASNS (asparagine synthetase (glutamine-hydrolyzing))
- ATF3 (activating transcription factor 3)
- ATF4 (activating transcription factor 4)
- BHLHE40 (basic helix-loop-helix family member e40)
- BNIP3 (BCL2 interacting protein 3)
- BNIP3L (BCL2 interacting protein 3 like)
- BTG1 (BTG anti-proliferation factor 1)
- BTG2 (BTG anti-proliferation factor 2)
- CA1 (carbonic anhydrase 1)
- CBS (cystathionine beta-synthase)
- CCN2 (cellular communication network factor 2)
- CCND2 (cyclin D2)
- CD55 (CD55 molecule (Cromer blood group))
- CDKN1A (cyclin dependent kinase inhibitor 1A)
- CHAC1 (ChaC glutathione specific gamma-glutamylcyclotransferase 1)
- CHIC2 (cysteine rich hydrophobic domain 2)
- COMP (cartilage oligomeric matrix protein)
- COXFA4L2 (cytochrome c oxidase hypoxia associated subunit FA4L2)
- CREB5 (cAMP responsive element binding protein 5)
- CSTA (cystatin A)
- CTH (cystathionine gamma-lyase)
- DDIT3 (DNA damage inducible transcript 3)
- DDIT4 (DNA damage inducible transcript 4)
- DNAJB2 (DnaJ heat shock protein family (Hsp40) member B2)
- DNAJB9 (DnaJ heat shock protein family (Hsp40) member B9)
- DOK5 (docking protein 5)
- DSP (desmoplakin)
- DUSP1 (dual specificity phosphatase 1)
- DUSP5 (dual specificity phosphatase 5)
- DUSP6 (dual specificity phosphatase 6)
- EFHD1 (EF-hand domain family member D1)
- EGLN3 (egl-9 family hypoxia inducible factor 3)
- EGR1 (early growth response 1)
- EGR2 (early growth response 2)
- EGR3 (early growth response 3)
- ENO2 (enolase 2)
- ETS1 (ETS proto-oncogene 1, transcription factor)
- F3 (coagulation factor III, tissue factor)
- FAM162A (family with sequence similarity 162 member A)
- FLG (filaggrin)
- GADD45A (growth arrest and DNA damage inducible alpha)
- GADD45B (growth arrest and DNA damage inducible beta)
- GBE1 (1,4-alpha-glucan branching enzyme 1)
- GLRX (glutaredoxin)
- GPI (glucose-6-phosphate isomerase)
- HBEGF (heparin binding EGF like growth factor)
- HILPDA (hypoxia inducible lipid droplet associated)
- HK2 (hexokinase 2)
- HMOX1 (heme oxygenase 1)
- HSPA13 (heat shock protein family A (Hsp70) member 13)
- IER2 (immediate early response 2)
- IER3 (immediate early response 3)
- IFRD1 (interferon related developmental regulator 1)
- IGFBP2 (insulin like growth factor binding protein 2)
- IGFBP3 (insulin like growth factor binding protein 3)
- IGL (immunoglobulin lambda locus)
- IL11 (interleukin 11)
- INHBA (inhibin subunit beta A)
- INHBE (inhibin subunit beta E)
- ISG20 (interferon stimulated exonuclease gene 20)
- JAG1 (jagged canonical Notch ligand 1)
- JCHAIN (joining chain of multimeric IgA and IgM)
- JUN (Jun proto-oncogene, AP-1 transcription factor subunit)
- JUNB (JunB proto-oncogene, AP-1 transcription factor subunit)
- KDM3A (lysine demethylase 3A)
- KDM6B (lysine demethylase 6B)
- KLF10 (KLF transcription factor 10)
- KLF2 (KLF transcription factor 2)
- KLF4 (KLF transcription factor 4)
- KLF6 (KLF transcription factor 6)
- KRT23 (keratin 23)
- MAP1LC3B (microtubule associated protein 1 light chain 3 beta)
- MCL1 (MCL1 apoptosis regulator, BCL2 family member)
- MME (membrane metalloendopeptidase)
- MT1M (metallothionein 1M)
- MT1X (metallothionein 1X)
- MTHFD2 (methylenetetrahydrofolate dehydrogenase (NADP+ dependent) 2, methenyltetrahydrofolate cyclohydrolase)
- MUC5B (mucin 5B, oligomeric mucus/gel-forming)
- MXI1 (MAX interactor 1, dimerization protein)
- MYC (MYC proto-oncogene, bHLH transcription factor)
- NDRG1 (N-myc downstream regulated 1)
- NEFL (neurofilament light chain)
- NFIL3 (nuclear factor, interleukin 3 regulated)
- NR4A1 (nuclear receptor subfamily 4 group A member 1)
- NR4A2 (nuclear receptor subfamily 4 group A member 2)
- P4HA1 (prolyl 4-hydroxylase subunit alpha 1)
- P4HA2 (prolyl 4-hydroxylase subunit alpha 2)
- PCK1 (phosphoenolpyruvate carboxykinase 1)
- PDGFA (platelet derived growth factor subunit A)
- PDGFRA (platelet derived growth factor receptor alpha)
- PDK1 (pyruvate dehydrogenase kinase 1)
- PER2 (period circadian regulator 2)
- PGK1 (phosphoglycerate kinase 1)
- PMAIP1 (phorbol-12-myristate-13-acetate-induced protein 1)
- PNMA2 (PNMA family member 2)
- PPFIA4 (PPFI scaffold protein A4)
- PPP1R15A (protein phosphatase 1 regulatory subunit 15A)
- PPP1R3C (protein phosphatase 1 regulatory subunit 3C)
- RAB20 (RAB20, member RAS oncogene family)
- RGS4 (regulator of G protein signaling 4)
- RHOB (ras homolog family member B)
- RIOK3 (RIO kinase 3)
- RNMT (RNA guanine-7 methyltransferase)
- RUBCNL (rubicon like autophagy enhancer)
- SEL1L3 (SEL1L family member 3)
- SERTAD2 (SERTA domain containing 2)
- SFN (stratifin)
- SIK1 (salt inducible kinase 1)
- SLC2A1 (solute carrier family 2 member 1)
- SLC2A3 (solute carrier family 2 member 3)
- SPAG4 (sperm associated antigen 4)
- STC1 (stanniocalcin 1)
- STC2 (stanniocalcin 2)
- TCL1A (TCL1 family AKT coactivator A)
- TFF3 (trefoil factor 3)
- TGIF1 (TGFB induced factor homeobox 1)
- TMEM45A (transmembrane protein 45A)
- TPD52 (tumor protein D52)
- TRIB3 (tribbles pseudokinase 3)
- TSC22D3 (TSC22 domain family member 3)
- TXNIP (thioredoxin interacting protein)
- UPP1 (uridine phosphorylase 1)
- VEGFA (vascular endothelial growth factor A)
- VLDLR (very low density lipoprotein receptor)
- VTCN1 (V-set domain containing T cell activation inhibitor 1)
- XBP1 (X-box binding protein 1)
- XIST (X inactive specific transcript)
- YPEL5 (yippee like 5)
- ZFP36 (ZFP36 zinc finger CCCH-type)

Decreased expression (49):
ADGRL1, AURKA, AURKAIP1, B3GNT1, BMI1, BUB1, CCNA2, CCNF, CDKN3, CEMIP2, CENPA, CENPF, DAG1, DEPDC1, DLGAP5, EMP3, EXOSC4, FZD2, GPSM2, GTSE1, H2AC25, H2BC12, H2BC12L, H2BC5, HSPA1A,
KANK1, KIF18B, KIF20A, KIF23, KPNA2, MRPL12, NEK2, NME4, NUP62, PBK, PLK1, PPARG, PSCA, RIOX1, RPS11, SORD, SPR, STUB1, TACC3, TBC1D4, TIPARP, TOP2A, TRIM14, UBE2S
